Organism: Homo sapiens
Source: CM4AI KOLF21J CRISPRi Gene Perturbation Atlas, Harmonizome

Up-regulated genes (195):
PLAAT2 PNMA6F PRRT4 CFAP144 NPAT VWA3B SP6 MESP1 UCP3 NDUFB6 PSG8 LGALS7B OR2A7 RASSF5 PLEK2 TNFSF10 CCDC184 CD96 MYLK2 OPTC GPR68 RNF207 MAGEB3 RHOA SIM1
KIAA0513 EFCAB3 ABCG4 TAL2 DHX58 CD70 ENPP6 PRDM8 IL1R2 ADM H1-10 CENATAC MS4A13 RGS11 IFITM10 LCN1 HMGCLL1 CDH17 MYCBP PHF24 CLRN1 SOX10 ETV7 EFCAB12 C9orf152
PKIB GIPR PRR15L RNF148 KLK11 GALR2 MAGIX HCRT SLC35A1 EXOC3L1 FAM181B SLC13A5 PODNL1 CHIC2 RTBDN CCDC9B CFAP54 TMIE CACNA2D4 DBH STAT1 RBM44 FAM221B OR2B6 NPAP1
STRC PAGE4 FGR ZBTB32 METTL24 MFSD6L PLA2G2C PDE6C ADAMTSL2 ERVFRD-1 KRT72 ENTPD7 RHBDL3 ACP3 ELOVL3 RSAD2 UBA7 STRIT1 SVOP TRIOBP CD300LF ITGAD EFCAB9 CDHR5 CDH10
IL31RA GBA3 NKD2 CHRNG NTRK2 MAPKAPK5 FAM240C ADTRP SIGLEC15 CNDP1 SLC16A11 RPH3A IDI2 VCX3B PON1 LYVE1 NUDT3 CATSPER3 KPNB1 TGFBRAP1 HOGA1 MYL6 CCDC38 SFXN3 CCNJ
TEX46 CHRNB4 DHH ABCB9 OTC ARSI RNF227 GSG1L TNR DNAH6 RAET1E VN1R2 SBNO1 SHE AGAP2 SYCE3 NTSR2 SLC4A9 CLDN16 GGH PELI3 TSPAN32 NDUFB9 RPIA NMUR1
WDR72 CCDC152 SMIM42 KLHL9 GOT2 ATP13A4 TRIM17 PIK3R6 PLCD4 CUX1 SCT TOM1 CLRN2 DHFR2 CPSF4L BHLHA9 VRK3 PLS3 CACNA1I ABCB1 TBC1D24 KISS1 PARM1 HRH1 B3GAT3
ABHD13 GSC PAX5 SMTNL2 CMPK2 EPHB3 OR56A4 NEU3 NAP1L4 GUCY2D EBF3 PTGER1 CBLN3 TERB1 HIGD1C HTR4 ISM2 ADAM18 PRR4 CCDC121

Silenced gene: ACOT7
